# nimodipine-3103

Organism: Homo sapiens
Source: Harmonizome dataset CMAP Signatures of Differentially Expressed Genes for Small Molecules
Set type: small molecule perturbation
Association: gene-small molecule associations by differential expression of gene following small molecule perturbation
Measurement: gene expression by microarray

Increased expression (99):
- TTLL1 (TTL family tubulin polyglutamylase complex subunit L1)
- ABHD2 (abhydrolase domain containing 2, acylglycerol lipase)
- PADI1 (peptidyl arginine deiminase 1)
- PFKFB4 (6-phosphofructo-2-kinase/fructose-2,6-biphosphatase 4)
- IL1R2 (interleukin 1 receptor type 2)
- SIGLEC7 (sialic acid binding Ig like lectin 7)
- FLOT1 (flotillin 1)
- MAFB (MAF bZIP transcription factor B)
- MUL1 (mitochondrial E3 ubiquitin protein ligase 1)
- TBX6 (T-box transcription factor 6)
- MOB3B (MOB kinase activator 3B)
- SIPA1L1 (signal induced proliferation associated 1 like 1)
- DNAH17 (dynein axonemal heavy chain 17)
- DOCK4 (dedicator of cytokinesis 4)
- CALML3 (calmodulin like 3)
- SLC30A3 (solute carrier family 30 member 3)
- KRT8P12 (keratin 8 pseudogene 12)
- PAOX (polyamine oxidase)
- TBC1D9 (TBC1 domain family member 9)
- IGFBP2 (insulin like growth factor binding protein 2)
- COPE (coat protein complex I subunit epsilon)
- IL21R (interleukin 21 receptor)
- THBS1 (thrombospondin 1)
- BNC2 (basonuclin zinc finger protein 2)
- GPR15 (G protein-coupled receptor 15)
- SPOCK1 (SPARC (osteonectin), cwcv and kazal like domains proteoglycan 1)
- DPEP2 (dipeptidase 2)
- CTAG2 (cancer/testis antigen 2)
- ZNF185 (zinc finger protein 185 with LIM domain)
- TYMP (thymidine phosphorylase)
- ZFYVE9 (zinc finger FYVE-type containing 9)
- ABCG1 (ATP binding cassette subfamily G member 1)
- PDE4DIP (phosphodiesterase 4D interacting protein)
- SH2D2A (SH2 domain containing 2A)
- ACVR1B (activin A receptor type 1B)
- MSH3 (mutS homolog 3)
- DLG5 (discs large MAGUK scaffold protein 5)
- BTD (biotinidase)
- CXCR3 (C-X-C motif chemokine receptor 3)
- LAMB3 (laminin subunit beta 3)
- PRKCH (protein kinase C eta)
- FRMD4B (FERM domain containing 4B)
- RUBCNL (rubicon like autophagy enhancer)
- EFR3B (EFR3 homolog B)
- FPR2 (formyl peptide receptor 2)
- NPPA (natriuretic peptide A)
- GNLY (granulysin)
- NRG1 (neuregulin 1)
- PLA2G7 (phospholipase A2 group VII)
- HNMT (histamine N-methyltransferase)
- FTH1 (ferritin heavy chain 1)
- BTF3P11 (basic transcription factor 3 pseudogene 11)
- KCNQ1 (potassium voltage-gated channel subfamily Q member 1)
- CLCN7 (Cl-/H+ antiporter 7)
- RAB33A (RAB33A, member RAS oncogene family)
- KCNG1 (potassium voltage-gated channel modifier subfamily G member 1)
- P2RY11 (purinergic receptor P2Y11)
- SIX3 (SIX homeobox 3)
- HCG4 (HLA complex group 4)
- CYB561 (cytochrome b561)
- ROM1 (retinal outer segment membrane protein 1)
- CREM (cAMP responsive element modulator)
- OVGP1 (oviductal glycoprotein 1)
- SEL1L (SEL1L adaptor subunit of SYVN1 ubiquitin ligase)
- B4GALT1 (beta-1,4-galactosyltransferase 1)
- TPMT (thiopurine S-methyltransferase)
- SLC35F5 (solute carrier family 35 member F5)
- KYNU (kynureninase)
- GPR68 (G protein-coupled receptor 68)
- TK2 (thymidine kinase 2)
- REC8 (REC8 meiotic cohesin complex component)
- NUP188 (nucleoporin 188)
- PPFIBP1 (PPFIB scaffold protein 1)
- PLEKHS1 (pleckstrin homology domain containing S1)
- NR4A3 (nuclear receptor subfamily 4 group A member 3)
- DUSP4 (dual specificity phosphatase 4)
- MXRA8 (matrix remodeling associated 8)
- PDE4B (phosphodiesterase 4B)
- TFAP2A (transcription factor AP-2 alpha)
- MMP14 (matrix metallopeptidase 14)
- NBPF10 (NBPF member 10)
- PDE8B (phosphodiesterase 8B)
- MIR9-1HG (MIR9-1 host gene)
- ZFPL1 (zinc finger protein like 1)
- MPPE1 (metallophosphoesterase 1)
- SERPINA5 (serpin family A member 5)
- BTN2A2 (butyrophilin subfamily 2 member A2)
- OR2F1 (olfactory receptor family 2 subfamily F member 1)
- ZC3H13 (zinc finger CCCH-type containing 13)
- ANGPTL2 (angiopoietin like 2)
- SLC25A30 (solute carrier family 25 member 30)
- FBXO31 (F-box protein 31)
- PLAT (plasminogen activator, tissue type)
- SORBS3 (sorbin and SH3 domain containing 3)
- TCP10L (t-complex 10 like)
- SDC2 (syndecan 2)
- CCDC71 (coiled-coil domain containing 71)
- SGCD (sarcoglycan delta)
- ZNF668 (zinc finger protein 668)

Decreased expression (99):
ABCB4, ACTR3B, AP5S1, ATXN2, B3GNT1, BAHCC1, BEND5, BHLHE41, C22orf46P, CES3, COL9A2, COLQ, CTDP1, CTNNBIP1, DDX31, DENND5B, DPY19L2P2, DZANK1, E2F1, ECI2, EMILIN2, ENO3, FAM184A, FKBP5, FLT3,
FOSL1, FUT8, GDAP1, GPATCH2L, GPHN, GPR27, GTPBP6, HCAR3, HECTD3, HRAS, IFITM3, IGLL3P, IMPDH1, INF2, LAIR2, LAMP5, LAS1L, LGR4, LINC00260, LTBP2, MAPKBP1, MAST3, MED22, MLPH, MRPL4,
NAGPA, NCS1, NDE1, NEDD9, NOL10, NOL6, PLA2G15, PLA2G4A, PLOD3, PNMA1, PPP1R3C, PSG4, PTGER4, PYGB, QTRT1, RBM42, RHBDF2, RNF122, RPA4, RPAP1, RTL8A, SCG5, SERGEF, SERPINI2, SLC15A3,
SLC25A10, SPATS2, STAG3L4, STRN, TBXAS1, TEC, TEDC2, THBS4, THEM6, TM9SF4, TMEM212, TPM3, TRHDE, TRIM26, TRMU, TSPYL2, TUBG2, UBE2NL, WDR76, WT1-AS, XPNPEP3, YOD1, ZNF10, ZNF862
